Mouse lung 3 months vs 9 months GSE27964 aging:339
Mus musculus, Enrichr library Aging Perturbations from GEO

Study: GSE27964
Set type: genes differentially expressed between older and younger samples
Resource: http://www.ncbi.nlm.nih.gov/geo/

Up-regulated or higher (328):
D6Mit97, Cxcl13, Xlr4a, Lrp11, Lck, Il2rg, Myf5, Aldh3b1, Unc79, Kti12, H2-K1, Fam169b, Krt25, Cd3g, Glipr1, Scara3, Chchd6, Hcst, Sash3, Calml4, Sp5, Gm7361, Ttc29, Hcls1, Fbxo36,
Ndufb5, Capsl, Gpnmb, Mdh1b, Apol9b, Plek, Malt1, Mcub, Dtx1, Ephx1, Il1b, Ccl4, Cimap1b, Lipa, Gm5069, Bst1, Zxda, Ribc1, Casp4, LOC100041504, Trgv4, Hmgcs2, 1810015C11Rik, Dmbt1, Pstpip1,
Cfap299, Cfap263, Myl2, Tlr2, Slc26a4, Tha1, Riiad1, Oas2, Mzb1, Rrp9, Clec4d, Rsad2, Erich2, Slc25a1, Trp53inp1, Mfsd2a, Spaca9, Marco, Ckmt2, Slc5a1, Plau, Hexa, Cd300ld, Gdf15, Kynu,
Rsph1, Kif1a, Erdr1x, Creb3l3, Ifi27l2a, Dpp7, Ctsk, Fxyd4, Csprs, Orm1, Tssk1, Sh3bgrl3, 3300002A11Rik, Ces1f, Lrmda, Htr2b, Ccl6, Piwil2, Rhpn2, Ccl3, Cpne2, Galnt6, Snca, H2-DMb1, Insl6,
Ankrd37, Pou2f2, Spmip6, Bcl2a1b, Ccl21a, Tnf, H2-DMa, Arg1, Lcn2, Ptx3, Uba6, Pigr, Txnrd1, Sts, Lpxn, Rab32, Vat1, Mup6, Klf15, Cfap58, Retreg2, Lrg1, Clec7a, Fcer1g, Ighg1,
Csf2ra, Gja4, Thy1, Bkgd, Cd3d, Cda, Cfap97d2, Ccl9, Ccl24, Zranb3, Lst1, H2-Eb1, Bok, Ccr6, Sp140l2, Cfp, Cd6, Serpinb6b, Psap, Ccl11, Ctrb1, Vpreb3, Ubd, H2-M2, Ct55,
Ctsz, Or51d1, S100a4, Fcna, Stac2, Edn1, Spire2, Pnck, Lat, Slfn2, Cnp, Tnfrsf13c, Serpina3g, Cd14, Hpcal4, Egr2, Dnase1l3, Fam110d, Nppb, Rbp4, Itgb2, Sncg, Emilin2, Pou2af1, Chac1,
Cd52, Serpina3f, Lgi2, Wfdc12, Spp1, Cfap45, Prg2, Cd177, Gypa, A130001G05Rik, H2-M3, Socs3, Lyzl4, Psmb9, Ccl8, Pcp4l1, Cibar2, Cfd, Rec114, Cfap57, Nr1d2, Scel, Irf4, Gp5, Ly6e,
Dbp, Akr1b7, Akap14, Cxcr3, Mmp25, Thrsp, Dydc2, Cd209f, Ch25h, Nhlrc4, Rpl3l, Dnajc17, Gadd45g, Fbxo2, Ckmt1, Alas2, Gp2, H2-Q8, Ctla4, Ctss, Apol11b, Eno4, Gabrr2, Fcmr, Agrp,
Rnase2a, Tgfb1, Apol9a, Slc27a1, Pln, Cxcr1, Itgb4, Nr1d1, 6820408C15Rik, Pet100, Trem2, Prr29, Fcgr4, Snhg11, Tcap, Ccl7, Oosp1, Shfl, Tsnaxip1, Lama1, Alox12, Tbcc, Il4, Vit, Fbp1,
Scart1, Junb, Cxcl9, Cxcl1, Uchl1, Aoc1, Coxfa4l3, Syt5, Vhl, Gm19939, Cyp4a12b, Ptpn18, Cryaa, F830005D05Rik, Calhm6, Zc3h12d, Akr1b8, H4c3, Cxcr6, Ceacam19, Nfkb2, Adipoq, Syp, Hbb-b2, Prtn3,
Casp1, Ptpn1, Ccl19, Gp1bb, Igfbp2, Rac2, Wfdc17, Cyp1b1, Cd72, Cfap144, Or4d11, Gpr18, Treml1, Mmp12, Enpp5, Nrn1, Got1l1, Saa3, Lipf, Snora70, Hvcn1, Vav1, Gp9, Bhlhe40, Smim3,
Bcl2a1d, Lilrb4a, Glycam1, CCL21C, Cd37, Slc2a3, Slc2a6, Scgb1c1, Il4i1, Apol7c, Cd3e, 2610016A17Rik, Nfe2, Smpdl3b, Prmt8, H4c1, Tlr7, Lilrb4b, Azgp1, Tmem45b, BC048546, Ear6, 1700088E04Rik, Ppbp, G6B,
Gclc, Ndrg1, Speer6-ps1

Down-regulated or lower (272):
Loricrin, Abca8a, Abcc3, Acaa1b, Acaa2, Acta1, Actg2, Actn3, Adamts15, Adamts2, Adamtsl2, Adcy2, Adcy8, Adh1, Agtr1a, Aldh3a1, Alox12b, Angptl7, Aplnr, Arl5a, Art4, Asprv1, Atp2b1, Atp6v1g1, B4galt6,
Bex2, Bex4, Bmal1, Bmi1, Bmp5, Bpifa2, C1qtnf2, C1s1, Camp, Capn6, Capns2, Capza1, Cav2, Ccno, Cd59a, Cdkn1c, Chpf, Chst2, Cidea, Ckap2, Ckm, Clca1, Clec3b, Clk1, Cnfn,
Col17a1, Col3a1, Col4a3, Col4a5, Cox8b, Crct1, Crispld2, Csrnp1, Cxcl14, Cxcl15, Cyp4b1, Cyp4b1-ps2, Cysrt1, Dcbld1, Dctn1, Ddit4l, Defb4, Dpep1, Ecrg4, Ednrb, Egfem1, Eln, Elovl4, Eno3, Ephx3,
Eps8, Errfi1, Esm1, Etv5, Eva1b, Fam162b, Fam25a, Fgf7, Fjx1, Foxf1, Frrs1, Fstl1, Fxyd3, Fzd2, Fzd7, G0s2, Gal, Gm10052, Gm4956, Gm6551, Gm94, Gpr151, Gpx8, Gsn, Gucy1a1,
Gucy1b1, Gyg1, Gypc, H19, H2ac11, H2ac12, H2ac15, H2ac7, Hamp, Hey1, Hmcn1, Hmgb2, Hnrnph1, Hp, Hsd11b1, Hspa8, Ide, Igfbp3, Igsf3, Irx1, Itm2a, Kcna2, Kcnj2, Kdelr3, Rbp2,
Klk10, Klk7, Klra20, Klra3, Klra7, Kprp, Krt13, Krt14, Krt15, Krt4, Krt5, Krt78, Krtdap, Lad1, Lamc1, Lamp3, Lce1a1, Lce1a2, Lce1b, Lce1c, Lce1d, Lce1m, Lce3a, Lce3b, Lce3c,
Lce3e, Lce3f, Lgals7, Lgi3, Lmo7, Lox, Lpar4, Lrrn1, Ly6g6c, Lypd3, Lypd5, Lyz1, Mamdc2, Meox1, Meox2, Met, Mettl24, Mfap4, Mfap5, Mier3, Mir503hg, Mpst, Mt4, Mustn1, Myct1,
Myh4, Myh8, Myl1, Myl3, Mylpf, Myoz1, Ncbp1, Nccrp1, Nckap1, Ncoa6, Ndn, Ngp, Nhlrc2, Nipa1, Npm3-ps1, Nr4a1, Nrep, Nt5dc2, Odf1, Or14j10, Pard6g, Pcolce2, Pdgfrb, Pdk4, Per1,
Phex, Pkp1, Plpp1, Podn, Rbp7, Ppm1g, Ppp1cb, Ppy, Prkg2, Prpsap1, Prr5l, Prss21, Psapl1, Psmb1, Psmd2, Rab5a, Ranbp9, Rasl12, Reck, Rerg, Rnase1, Rnase4, Rock1, Rps6, Rptn,
Rsph3a, Rsrc2, Rybp, Sbsn, Scd2, Schip1, Scn7a, Scube2, Serpinb11, Serpinb12, Serpinb3a, Sh3gl1, Sim2, Sipa1l2, Sirt1, Slc27a6, Slc38a5, Slc7a10, Slurp1, Smad6, Smim41, Smpd3, Smtnl2, Snai2, Snap47,
Sprr1b, Sprr3, Tbx4, Tceal5, Tceal8, Tcf21, Tgm3, Thbs3, Them5, Tmem119, Tmem204, Tnnc2, Tnnt3, Tpgs1, Tril, Tsc22d1, Tspan9, Ttc8, Ucp1, Vegfd, Vstm4, Zfyve16
